Organism: Homo sapiens
Source: Enrichr library LINCS L1000 Chem Pert
Set type: genes differentially expressed after treatment with a drug or compound
Resource: https://clue.io/

Up-regulated or higher (63):
- CRYAB (crystallin alpha B)
- STAB1 (stabilin 1)
- PDE10A (phosphodiesterase 10A)
- BCL3 (BCL3 transcription coactivator)
- SLC39A8 (solute carrier family 39 member 8)
- LPIN1 (lipin 1)
- SLC25A4 (solute carrier family 25 member 4)
- TFPI (tissue factor pathway inhibitor)
- LXN (latexin)
- NUPR1 (nuclear protein 1, transcriptional regulator)
- CLU (clusterin)
- MKNK2 (MAPK interacting serine/threonine kinase 2)
- SLC26A2 (solute carrier family 26 member 2)
- LIMCH1 (LIM and calponin homology domains 1)
- STOM (stomatin)
- SOX4 (SRY-box transcription factor 4)
- CEACAM6 (CEA cell adhesion molecule 6)
- PDIA5 (protein disulfide isomerase family A member 5)
- PPP1R3C (protein phosphatase 1 regulatory subunit 3C)
- SRRM2 (serine/arginine repetitive matrix 2)
- CD59 (CD59 molecule (CD59 blood group))
- HMOX1 (heme oxygenase 1)
- FBLN1 (fibulin 1)
- CYFIP2 (cytoplasmic FMR1 interacting protein 2)
- YPEL5 (yippee like 5)
- RARRES2 (retinoic acid receptor responder 2)
- SLC38A1 (solute carrier family 38 member 1)
- SULF1 (sulfatase 1)
- ARID5B (AT-rich interaction domain 5B)
- FNBP1 (formin binding protein 1)
- TSC22D3 (TSC22 domain family member 3)
- RAB9A (RAB9A, member RAS oncogene family)
- ACTG2 (actin gamma 2, smooth muscle)
- SYNGR2 (synaptogyrin 2)
- REEP1 (receptor accessory protein 1)
- ATP1B1 (ATPase Na+/K+ transporting subunit beta 1)
- STAT3 (signal transducer and activator of transcription 3)
- SC5D (sterol-C5-desaturase)
- SORL1 (sortilin related receptor 1)
- ABLIM1 (actin binding LIM protein 1)
- LTBP3 (latent transforming growth factor beta binding protein 3)
- MN1 (MN1 proto-oncogene, transcriptional regulator)
- TOB1 (transducer of ERBB2, 1)
- ZNF586 (zinc finger protein 586)
- SPINK2 (serine peptidase inhibitor Kazal type 2)
- NNMT (nicotinamide N-methyltransferase)
- MBNL2 (muscleblind like splicing regulator 2)
- HSPB8 (heat shock protein family B (small) member 8)
- PPBP (pro-platelet basic protein)
- HLA-DQA1 (major histocompatibility complex, class II, DQ alpha 1)
- GBP2 (guanylate binding protein 2)
- TRAF5 (TNF receptor associated factor 5)
- H2AC6 (H2A clustered histone 6)
- ANKRD10 (ankyrin repeat domain 10)
- FKBP11 (FKBP prolyl isomerase 11)
- MIR22HG (MIR22 host gene)
- S100A2 (S100 calcium binding protein A2)
- DDR1 (discoidin domain receptor tyrosine kinase 1)
- CREB1 (cAMP responsive element binding protein 1)
- SESN1 (sestrin 1)
- ZCCHC24 (zinc finger CCHC-type containing 24)
- ARL6IP5 (ARF like GTPase 6 interacting protein 5)
- LDLR (low density lipoprotein receptor)

Down-regulated or lower (103):
ANPEP, ARHGAP29, ARHGDIA, ASF1B, ATAD2, AURKA, AURKB, BEX1, BRCA1, CA2, CALML4, CCNA2, CCND1, CCNE2, CDC20, CDC25A, CDC45, CDC6, CDCA4, CDK1, CDT1, CENPU, CEP55, CKS1B, CLEC11A,
DDX3Y, DHFR, DHRS2, DKK1, DNAJC9, DSCC1, DTL, DUSP6, ERAP2, ETV5, FABP7, FAR2, FEN1, FOSL1, FOXM1, GABRP, GCLM, GINS1, GINS2, H2AX, HMGA1, HMGB2, KIF18B, LIG1, LMNB2,
MAD2L1, MCM10, MCM2, MCM3, MCM4, MCM5, MCM6, MCM7, MELK, MSH2, MSMB, MTHFD1, MYBL1, NDC80, NPTX2, NPY1R, NRG1, NT5E, PBK, PCLAF, PCNA, PHLDA2, PRC1, PRKDC, RAD51AP1,
RANBP1, RBBP8, RFC3, RFC4, RFC5, RRM1, RRM2, SCGB2A1, SEH1L, SLBP, SMURF2, SNRPB, STEAP1, STX1A, SUV39H1, TIMELESS, TMPO, TRIP13, TRMT5, TUBB3, TUBB4B, TUBG1, TYMS, UBE2C, UBE2S,
UNG, VRK1, ZWINT

Gene list: LJP006 HS578T 24H-selumetinib-10
